Organism: Homo sapiens
Source: Harmonizome dataset LINCS L1000 CMAP Chemical Perturbation Consensus Signatures
Set type: small molecule perturbation
Association: gene-small molecule associations by differential expression of gene following small molecule perturbation
Measurement: gene expression by L1000 assay

Increased expression (171):
GSTM2 YWHAH GSTM1 POLG MYH9 CBX6 PAQR6 HSPA4 MST1R TADA2A SRSF1 UBE2G2 TCOF1 MIEF1 GLI1 XRCC5 DDX46 TNFAIP1 CSDC2 GPC1 MMP11 LRRC59 SLC23A2 LAS1L PLEC
IQGAP1 JOSD1 LOXL1 VPS13D N4BP3 KDM4B KCNN3 BLTP2 CYP46A1 CEBPA GABRD TOMM40 PWP2 PARD3 HLA-DOA USP34 PDCD5 YBX3 FLNB CTNNA1 KTN1 KBTBD11 TAS2R7 HUWE1 GALNT2
TLN2 ALDH18A1 SLC29A1 LSM14B APLP2 CDC50A CFAP298 ACLY GLUD2 TRAPPC10 INPP5A SIGLEC8 GART LIMD1 ALAD NUCLEOLIN GIT1 FBXO41 LINC01260 SH3BP5 CDR2L PNMA2 HSP90AA1 EFCAB14 ZNF85
TPX2 PEX16 AKAP1 RHOBTB2 GJC2 TOMM22 ZNF395 NEUROD6 HAO2 SEC14L2 STAT2 TESMIN EIF2S3 PDIA5 CANX YIF1B PADI2 EPB41L1 PARP4 EPHB6 IGSF9B NFIC MCM10 GAL3ST4 HMX1
PLIN3 P2RY2 AP1B1 IFIH1 SIPA1L3 WDR55 CRHR1 SGSM3 FAM120A VILL KIDINS220 GPR132 ARVCF FKRP MDN1 KLK1 STEAP3 CD99 LIMK1 MEGF8 PML CLIC4 KREMEN2 DHDDS SLC16A1
FABP2 PAICS EZR HNRNPA0 ARHGAP44 TAF1 ARHGEF18 ZC3H7B SIRPA KCNJ4 ADISSP RND2 MBTPS1 S100A10 FTSJ1 NR2E1 AP3B1 FBXL6 MAGEA4 RASL10A IL17RA ANXA6 TAGLN2 TRPM6 AGER
PPME1 ELAVL1 CRH UNC93B1 SCN3B NF2 CAMK2A CCT8 DENND6B SIX6 MKI67 MAP2K1 PILRB SLC8B1 SYNGR2 EIF5A B3GNT3 SMARCC1 OXA1L ARL4C RASGRP3

Decreased expression (207):
PPIE, CXCL2, SGCD, RHOQ, CBLB, TMEM39A, COPS3, PF4V1, C1orf50, ACVR1, DYNC1LI1, DNAJB14, PTGS2, CFH, MED8, EPPIN, DERL2, BLZF1, SLC35F5, YIPF4, CXCL5, PPBP, ROBO1, GLRX2, LEPR,
DECR1, OGFOD3, MED7, APOB, HMGCL, AZI2, CXCL3, GP5, FAM204A, TMUB2, PYROXD1, GYG1, NCBP3, PIGK, C2orf42, RRP15, ABHD10, ATPAF2, CXCL6, ZNF329, DCN, CKS2, ARMCX6, CCDC59, CYP7B1,
CST8, PLA1A, INTS6, CXCL8, BRS3, SLC25A30, DIABLO, CDC73, MLX, WTAP, GTPBP8, METTL4, SPX, MTHFR, ANKRD40, IL24, FRG1, STAG2, CRTAM, IL37, AIRIM, CLEC2B, C10orf88, CXCL1, S100A13,
STAG3L4, FZD10, SVEP1, IL6, MANSC1, PHLDA2, SLC25A16, ADGRV1, CXCL13, PTGFR, PDZRN4, MANEA, ZPBP, SUPT7L, GNG11, STAMBP, ZNF143, SOCS3, ULK2, FAM149B1, TFPI, ZFAND6, LINC00588, TNIP3, BMP5,
ADGRG2, AP1G1, DCLRE1A, ZNF140, SEC22A, SOX5, RAB40AL, CSN1S1, AGA, KBTBD2, ACTR6, CMC2, ZBTB20, SIX2, SNAPC5, HERC4, GLB1L, STEEP1, CYLC2, TEC, HSPBAP1, C1GALT1C1, GATA1, PROS1, PRPS1L1,
BRAF, VIPAS39, BCL2A1, RPP30, RERGL, PSMG2, PRKAA1, UBE2D1, UPK1A, TRMT1L, LGALS8, ZCCHC10, CRIPT, UGCG, C1D, ZCCHC8, GAPDHS, KCNJ3, HFE, MRPS18C, NSL1, GSK3B, THAP10, LAMTOR3, GNGT1,
RIT1, PPA2, ZBTB11, DIMT1, MYT1, CCNH, IMPACT, PPP2R3C, ELSPBP1, ETFDH, HBD, RRAGC, PHC2, DNAJC15, PFDN5, CCL19, PDE1A, LPAR1, TBC1D30, GPR137B, ENPP4, TEAD1, PLSCR2, SNX4, STMN1,
ELP4, SCN9A, ZWINT, TEX30, RTN1, FTH1, IL1B, CYP1B1, GPATCH2, CLEC3B, EIF4E, MED21, NABP1, RNF32, OARD1, BRDT, OLFML1, KDM4D, WDR41, ATF2, SLC35A5, IRGC, SLC35D2, XPA, AGTR1,
COX17, TNP1, C1R, ZNF785, STX8, PARP11, CRTAC1

Set: ajmaline
